Organism: Homo sapiens
Source: Enrichr library LINCS L1000 Chem Pert
Set type: genes differentially expressed after treatment with a drug or compound
Resource: https://clue.io/

Up-regulated or higher (130):
ABCA5 ABCA6 ABCF2 AMDHD2 ANGPTL2 ANP32A AP2S1 APOE ARHGAP28 ARHGAP33 ARHGEF17 ARID5B ATF1 ATP1A1 ATP2B1 ATP2C1 ATXN10 ATXN2L AURKA B4GALT4 BAG4 BAHCC1 BAP1 BCL7C BEND5
BIN1 BTN2A2 C11orf71 C1orf116 CA14 CACNG4 CACNG5 CALU CARMIL1 CASP6 CCDC59 CCND2 CDC14B CDH6 CEP104 CEP72 CHD8 CHI3L1 CHORDC1 CLDN7 CLN8 COCH COL2A1 CSNK2A1 DHRS7
DIPK2B DKK3 DLEC1 DYRK2 DYSF EGF EI24 ELF5 EMC7 ENPP1 FAM174C FBLN1 FBXO9 FGA FGF5 FZD8 GABRB3 GGA2 GLUL GNAI3 GOLGA1 GOLGA2 GPR63 GREM2 GTF2E2
H2BC4 HAX1 HBB HNF4G HNRNPH3 HOMER2 HTT INKA2 ITGA6 ITPR2 KIF5C KLHDC8A KRT31 KRT4 L1CAM LOC100499177 LPGAT1 LRPAP1 MED27 NABP1 NEMP1 NFIB NOS3 NOX4 NPC1
ODR4 OGFRL1 OR2B2 P4HA2 P4HTM PAGR1 PGM5 PHKB PNP PPIL2 PRCP PSIP1 PSMD9 QKI RAB3GAP2 RAD50 RASA1 RENBP SMNDC1 SORBS3 SPAG7 SYK SZRD1 TAF1A THEMIS2
TMEM106C UBE2C UGCG VPS26C XPO7

Down-regulated or lower (105):
- ZNF586 (zinc finger protein 586)
- FRMPD4 (FERM and PDZ domain containing 4)
- CD163 (CD163 molecule)
- MAPKAPK2 (MAPK activated protein kinase 2)
- ERAL1 (Era like 12S mitochondrial rRNA chaperone 1)
- HLF (HLF transcription factor, PAR bZIP family member)
- PHGDH (phosphoglycerate dehydrogenase)
- RREB1 (ras responsive element binding protein 1)
- GJB5 (gap junction protein beta 5)
- EPHB1 (EPH receptor B1)
- C3 (complement C3)
- MELK (maternal embryonic leucine zipper kinase)
- IL17RC (interleukin 17 receptor C)
- PCDH1 (protocadherin 1)
- RFC2 (replication factor C subunit 2)
- BIRC3 (baculoviral IAP repeat containing 3)
- TNFAIP8 (TNF alpha induced protein 8)
- BGN (biglycan)
- KNG1 (kininogen 1)
- DCLK1 (doublecortin like kinase 1)
- CCL5 (C-C motif chemokine ligand 5)
- HSPH1 (heat shock protein family H (Hsp110) member 1)
- FBXL6 (F-box and leucine rich repeat protein 6)
- SIKE1 (suppressor of IKBKE 1)
- HOXD11 (homeobox D11)
- ASPN (asporin)
- KIAA0894
- CPA4 (carboxypeptidase A4)
- EML3 (EMAP like 3)
- SINHCAF (SIN3-HDAC complex associated factor)
- RBM15B (RNA binding motif protein 15B)
- IFI44L (interferon induced protein 44 like)
- PKLR (pyruvate kinase L/R)
- HOXD10 (homeobox D10)
- BIRC2 (baculoviral IAP repeat containing 2)
- DPH5 (diphthamide biosynthesis 5)
- NAV2 (neuron navigator 2)
- ADD3 (adducin 3)
- PAPPA2 (pappalysin 2)
- CEP97 (centrosomal protein 97)
- CRY2 (cryptochrome circadian regulator 2)
- ABCE1 (ATP binding cassette subfamily E member 1)
- RFX5 (regulatory factor X5)
- GAP43 (growth associated protein 43)
- CAMK2B (calcium/calmodulin dependent protein kinase II beta)
- LYRM1 (LYR motif containing 1)
- FGFR3 (fibroblast growth factor receptor 3)
- IL27RA (interleukin 27 receptor subunit alpha)
- ZSCAN2 (zinc finger and SCAN domain containing 2)
- NR4A3 (nuclear receptor subfamily 4 group A member 3)
- GULP1 (GULP PTB domain containing engulfment adaptor 1)
- DICER1 (dicer 1, ribonuclease III)
- HNRNPDL (heterogeneous nuclear ribonucleoprotein D like)
- HLTF (helicase like transcription factor)
- DAPK1 (death associated protein kinase 1)
- CD8A (CD8 subunit alpha)
- GABRR2 (gamma-aminobutyric acid type A receptor subunit rho2)
- HFE (homeostatic iron regulator)
- ASB8 (ankyrin repeat and SOCS box containing 8)
- DOCK6 (dedicator of cytokinesis 6)
- CCHCR1 (coiled-coil alpha-helical rod protein 1)
- DBR1 (debranching RNA lariats 1)
- IFNA14 (interferon alpha 14)
- COPB2 (coat protein complex I subunit beta 2)
- CD81 (CD81 molecule)
- SPINK2 (serine peptidase inhibitor Kazal type 2)
- ASAP3 (ArfGAP with SH3 domain, ankyrin repeat and PH domain 3)
- CD86 (CD86 molecule)
- IGF2R (insulin like growth factor 2 receptor)
- IGHM (immunoglobulin heavy constant mu)
- CTSD (cathepsin D)
- ZSCAN18 (zinc finger and SCAN domain containing 18)
- JMJD7 (jumonji domain containing 7)
- EZR (ezrin)
- KDSR (3-ketodihydrosphingosine reductase)
- FOXO4 (forkhead box O4)
- GTF2H3 (general transcription factor IIH subunit 3)
- ETHE1 (ETHE1 persulfide dioxygenase)
- ATP5MG (ATP synthase membrane subunit g)
- HHEX (hematopoietically expressed homeobox)
- CRISP3 (cysteine rich secretory protein 3)
- NOSIP (nitric oxide synthase interacting protein)
- PYY (peptide YY)
- ARL3 (ARF like GTPase 3)
- CYP2W1 (cytochrome P450 family 2 subfamily W member 1)
- OGT (O-linked N-acetylglucosamine (GlcNAc) transferase)
- H2BC8 (H2B clustered histone 8)
- ANKRD12 (ankyrin repeat domain 12)
- IL6ST (interleukin 6 cytokine family signal transducer)
- HEBP1 (heme binding protein 1)
- CSPG4 (chondroitin sulfate proteoglycan 4)
- TMEM258 (transmembrane protein 258)
- CAT (catalase)
- KXD1 (KxDL motif containing 1)
- APEX1 (apurinic/apyrimidinic endodeoxyribonuclease 1)
- COL8A1 (collagen type VIII alpha 1 chain)
- DHRS2 (dehydrogenase/reductase 2)
- PSMC6 (proteasome 26S subunit, ATPase 6)
- OR10J1 (olfactory receptor family 10 subfamily J member 1)
- HSP90B1 (heat shock protein 90 beta family member 1)
- CENPC (centromere protein C)
- BRD3OS (BRD3 opposite strand)
- ABHD6 (abhydrolase domain containing 6, acylglycerol lipase)
- CASP3 (caspase 3)
- SSTR3 (somatostatin receptor 3)

Set: CPC004 PC3 6H-cycloheximide-10.0
